Organism: Homo sapiens
Source: Harmonizome dataset Tahoe Therapeutics Tahoe 100M Perturbation Atlas
Set type: drug perturbation
Association: gene-drug perturbation associations by differential expression of gene following drug perturbation
Measurement: gene expression by RNA-seq

Increased expression (100):
- PDE10A (phosphodiesterase 10A)
- ASPH (aspartate beta-hydroxylase)
- NPM1 (nucleophosmin 1)
- HSP90AB1 (heat shock protein 90 alpha family class B member 1)
- LUC7L3 (LUC7 like 3 pre-mRNA splicing factor)
- NALF1 (NALCN channel auxiliary factor 1)
- HNRNPA2B1 (heterogeneous nuclear ribonucleoprotein A2/B1)
- LSAMP (limbic system associated membrane protein)
- RPL23 (ribosomal protein L23)
- HNRNPU (heterogeneous nuclear ribonucleoprotein U)
- PDE4D (phosphodiesterase 4D)
- NAP1L1 (nucleosome assembly protein 1 like 1)
- ZC3HAV1 (zinc finger CCCH-type containing, antiviral 1)
- PDE7B (phosphodiesterase 7B)
- OGA (O-GlcNAcase)
- TRA2A (transformer 2 alpha homolog)
- CRIM1 (cysteine rich transmembrane BMP regulator 1)
- CTIF (cap binding complex dependent translation initiation factor)
- EIF3A (eukaryotic translation initiation factor 3 subunit A)
- SPAG9 (sperm associated antigen 9)
- CENPF (centromere protein F)
- SET (SET nuclear proto-oncogene)
- GBE1 (1,4-alpha-glucan branching enzyme 1)
- PRRC2C (proline rich coiled-coil 2C)
- CTBP2 (C-terminal binding protein 2)
- DIAPH3 (diaphanous related formin 3)
- TAF1D (TATA-box binding protein associated factor, RNA polymerase I subunit D)
- ZNF292 (zinc finger protein 292)
- BCKDHB (branched chain keto acid dehydrogenase E1 subunit beta)
- EIF5B (eukaryotic translation initiation factor 5B)
- HNRNPH1 (heterogeneous nuclear ribonucleoprotein H1)
- MYOF (myoferlin)
- WDR43 (WD repeat domain 43)
- FAM13A (family with sequence similarity 13 member A)
- MGAT5 (alpha-1,6-mannosylglycoprotein 6-beta-N-acetylglucosaminyltransferase)
- DNAJC5 (DnaJ heat shock protein family (Hsp40) member C5)
- METTL15 (methyltransferase 15, mitochondrial 12S rRNA N4-cytidine)
- KDM6A (lysine demethylase 6A)
- RBM25 (RNA binding motif protein 25)
- PNISR (PNN interacting serine and arginine rich protein)
- DDIT4 (DNA damage inducible transcript 4)
- RPL37A (ribosomal protein L37a)
- HNRNPDL (heterogeneous nuclear ribonucleoprotein D like)
- NUP58 (nucleoporin 58)
- PRELID2 (PRELI domain containing 2)
- TMSB10 (thymosin beta 10)
- HSPD1 (heat shock protein family D (Hsp60) member 1)
- RSRC2 (arginine and serine rich coiled-coil 2)
- PABPN1 (poly(A) binding protein nuclear 1)
- HNRNPA1 (heterogeneous nuclear ribonucleoprotein A1)
- TRIO (trio Rho guanine nucleotide exchange factor)
- ATP1B3 (ATPase Na+/K+ transporting subunit beta 3)
- MDM2 (MDM2 proto-oncogene)
- PNN (pinin, desmosome associated protein)
- KMT2C (lysine methyltransferase 2C)
- SFPQ (splicing factor proline and glutamine rich)
- GIGYF2 (GRB10 interacting GYF protein 2)
- HNRNPA3 (heterogeneous nuclear ribonucleoprotein A3)
- NCKAP1 (NCK associated protein 1)
- HNRNPM (heterogeneous nuclear ribonucleoprotein M)
- SREK1 (splicing regulatory glutamic acid and lysine rich protein 1)
- RPL21 (ribosomal protein L21)
- MKI67 (marker of proliferation Ki-67)
- EZH2 (enhancer of zeste 2 polycomb repressive complex 2 subunit)
- KTN1 (kinectin 1)
- RPS7 (ribosomal protein S7)
- ZC3H15 (zinc finger CCCH-type containing 15)
- BNIP3 (BCL2 interacting protein 3)
- ZNF638 (zinc finger protein 638)
- TGFBR1 (transforming growth factor beta receptor 1)
- RPS19 (ribosomal protein S19)
- NFE2L1 (NFE2 like bZIP transcription factor 1)
- MATR3 (matrin 3)
- SMC4 (structural maintenance of chromosomes 4)
- RPL17-C18orf32 (RPL17-C18orf32 readthrough)
- GOLGA4 (golgin A4)
- ANTXR1 (ANTXR cell adhesion molecule 1)
- DYNC1H1 (dynein cytoplasmic 1 heavy chain 1)
- NUCKS1 (nuclear casein kinase and cyclin dependent kinase substrate 1)
- TPR (translocated promoter region, nuclear basket protein)
- DDX5 (DEAD-box helicase 5)
- CDC73 (cell division cycle 73)
- RPS12 (ribosomal protein S12)
- ANO6 (anoctamin 6)
- EGLN1 (egl-9 family hypoxia inducible factor 1)
- PRKAR1A (protein kinase cAMP-dependent type I regulatory subunit alpha)
- TOP1 (DNA topoisomerase I)
- CEP72 (centrosomal protein 72)
- TPM3 (tropomyosin 3)
- ALCAM (activated leukocyte cell adhesion molecule)
- CACNA2D3 (calcium voltage-gated channel auxiliary subunit alpha2delta 3)
- PTPRD (protein tyrosine phosphatase receptor type D)
- ANKRD12 (ankyrin repeat domain 12)
- RPL36 (ribosomal protein L36)
- SRP54 (signal recognition particle 54)
- MTR (5-methyltetrahydrofolate-homocysteine methyltransferase)
- CKAP5 (cytoskeleton associated protein 5)
- LIMCH1 (LIM and calponin homology domains 1)
- TBC1D22A (TBC1 domain family member 22A)
- UACA (uveal autoantigen with coiled-coil domains and ankyrin repeats)

Decreased expression (100):
- FN1 (fibronectin 1)
- GAPDH (glyceraldehyde-3-phosphate dehydrogenase)
- CD55 (CD55 molecule (Cromer blood group))
- VIM (vimentin)
- GDA (guanine deaminase)
- PLCB1 (phospholipase C beta 1)
- ADAMTS6 (ADAM metallopeptidase with thrombospondin type 1 motif 6)
- CYP1B1 (cytochrome P450 family 1 subfamily B member 1)
- HSP90B1 (heat shock protein 90 beta family member 1)
- PITPNC1 (phosphatidylinositol transfer protein cytoplasmic 1)
- CDH13 (cadherin 13)
- TM4SF1 (transmembrane 4 L six family member 1)
- ABL2 (ABL proto-oncogene 2, non-receptor tyrosine kinase)
- TPT1 (tumor protein, translationally-controlled 1)
- PDLIM5 (PDZ and LIM domain 5)
- TFPI2 (tissue factor pathway inhibitor 2)
- FTH1 (ferritin heavy chain 1)
- PABPC1 (poly(A) binding protein cytoplasmic 1)
- PSD3 (pleckstrin and Sec7 domain containing 3)
- IGFBP3 (insulin like growth factor binding protein 3)
- STC1 (stanniocalcin 1)
- UBC (ubiquitin C)
- RASSF8 (Ras association domain family member 8)
- TGFBI (transforming growth factor beta induced)
- AUTS2 (activator of transcription and developmental regulator AUTS2)
- ATP2B1 (ATPase plasma membrane Ca2+ transporting 1)
- SRGAP1 (SLIT-ROBO Rho GTPase activating protein 1)
- BASP1 (brain abundant membrane attached signal protein 1)
- RPS23 (ribosomal protein S23)
- NDRG1 (N-myc downstream regulated 1)
- HERC4 (HECT and RLD domain containing E3 ubiquitin protein ligase 4)
- HLA-B (major histocompatibility complex, class I, B)
- SLC7A2 (solute carrier family 7 member 2)
- S100A10 (S100 calcium binding protein A10)
- FNDC3A (fibronectin type III domain containing 3A)
- SLC38A2 (solute carrier family 38 member 2)
- RPS24 (ribosomal protein S24)
- CD44 (CD44 molecule (IN blood group))
- TPM4 (tropomyosin 4)
- INHBA (inhibin subunit beta A)
- TMX4 (thioredoxin related transmembrane protein 4)
- TFPI (tissue factor pathway inhibitor)
- SLC44A1 (solute carrier family 44 member 1)
- P4HB (prolyl 4-hydroxylase subunit beta)
- AGAP1 (ArfGAP with GTPase domain, ankyrin repeat and PH domain 1)
- EIF1 (eukaryotic translation initiation factor 1)
- MCL1 (MCL1 apoptosis regulator, BCL2 family member)
- VCL (vinculin)
- MAP3K20 (mitogen-activated protein kinase kinase kinase 20)
- PTPN12 (protein tyrosine phosphatase non-receptor type 12)
- SERPINE2 (serpin family E member 2)
- DCBLD2 (discoidin, CUB and LCCL domain containing 2)
- SMAD2 (SMAD family member 2)
- LRRFIP1 (LRR binding FLII interacting protein 1)
- MAML3 (mastermind like transcriptional coactivator 3)
- OSMR (oncostatin M receptor)
- PYGL (glycogen phosphorylase L)
- DST (dystonin)
- ELL2 (elongation factor for RNA polymerase II 2)
- SOX4 (SRY-box transcription factor 4)
- RPLP0 (ribosomal protein lateral stalk subunit P0)
- PHLDA1 (pleckstrin homology like domain family A member 1)
- NPAS2 (neuronal PAS domain protein 2)
- LDHA (lactate dehydrogenase A)
- ADGRD1 (adhesion G protein-coupled receptor D1)
- ACTG1 (actin gamma 1)
- CANX (calnexin)
- RPS6 (ribosomal protein S6)
- AKAP13 (A-kinase anchoring protein 13)
- HLA-A (major histocompatibility complex, class I, A)
- ANXA2 (annexin A2)
- JMJD1C (jumonji domain containing 1C)
- EEF2 (eukaryotic translation elongation factor 2)
- KYNU (kynureninase)
- EXT1 (exostosin glycosyltransferase 1)
- PTMA (prothymosin alpha)
- RPLP1 (ribosomal protein lateral stalk subunit P1)
- CTSL (cathepsin L)
- NT5C2 (5'-nucleotidase, cytosolic II)
- SPOCK1 (SPARC (osteonectin), cwcv and kazal like domains proteoglycan 1)
- RABGEF1 (RAB guanine nucleotide exchange factor 1)
- ZEB2 (zinc finger E-box binding homeobox 2)
- ABLIM1 (actin binding LIM protein 1)
- SLC7A11 (solute carrier family 7 member 11)
- P4HA1 (prolyl 4-hydroxylase subunit alpha 1)
- FMNL2 (formin like 2)
- DOCK5 (dedicator of cytokinesis 5)
- S100A6 (S100 calcium binding protein A6)
- GNB1 (G protein subunit beta 1)
- RPL34 (ribosomal protein L34)
- COL8A1 (collagen type VIII alpha 1 chain)
- ASTN2 (astrotactin 2)
- NTN4 (netrin 4)
- GNAS (GNAS complex locus)
- FOXC1 (forkhead box C1)
- SH3KBP1 (SH3 domain containing kinase binding protein 1)
- ATXN1 (ataxin 1)
- MFF (mitochondrial fission factor)
- RAB3B (RAB3B, member RAS oncogene family)
- RHOA (ras homolog family member A)

Gene set: Bosentan (hydrate)_NCI-H460
Bosentan (hydrate) perturbation in NCI-H460 cell line (Tahoe Therapeutics)
